Organism: Homo sapiens
Source: Enrichr library RummaGEO DrugPerturbations 2025 (part 2 of 2)
Set type: genes differentially expressed after treatment with a drug or compound
Resource: https://rummageo.com/

Down-regulated or lower, continued:
AUNIP, AUP1, AURKA, AURKB, AXL, AZIN1, B3GALNT1, B3GALNT2, B3GLCT, B4GALNT1, B4GALT2, B4GALT4, B4GALT5, B4GALT7, BAG5, BAZ1B, BCAT1, BCKDK, BCLAF1, BCS1L, BDKRB1, BDNF, BDP1, BEND3, BFAR,
BHLHE40, BICD2, BIN1, BIRC5, BIRC6, BLTP2, BLTP3B, BMP2K, BMS1, BNC1, BOLA3, BOP1, BRCA1, BRCA2, BRD4, BRD9, BRI3BP, BRIP1, BTN2A1, BUB1B, BUD13, BUD23, BYSL, BZW2, C11orf24,
C11orf98, C1QBP, C2orf69, C3AR1, C3orf52, C4orf46, C6orf120, C6orf136, C8orf33, CA9, CACNB1, CALM1, CALR, CALU, CAMK4, CANT1, CANX, CAP1, CAPN2, CAPRIN1, CARM1, CARS2, CAV1, CAVIN1, CBL,
CBX1, CC2D2A, CCBE1, CCDC134, CCDC137, CCDC51, CCDC80, CCDC85C, CCDC86, CCDC88A, CCN2, CCNA2, CCND1, CCND3, CCNF, CCNI, CCNK, CCNL2, CCNQ, CCT3, CCT4, CCT5, CCT6A, CCT7, CD274,
CD320, CD82, CDAN1, CDC20, CDC25A, CDC25B, CDC42SE1, CDC45, CDC6, CDC7, CDCA2, CDCA3, CDCA4, CDCA5, CDCA7, CDCA8, CDH15, CDH2, CDH24, CDK12, CDK2, CDK4, CDK5RAP1, CDK6, CDV3,
CELF1, CENPI, CENPL, CENPN, CENPO, CENPV, CENPW, CENPX, CEP128, CEP170, CEP192, CEP350, CEP41, CEP72, CEP85, CERK, CFH, CGAS, CHAC2, CHAF1A, CHAF1B, CHAMP1, CHCHD2, CHCHD3, CHD1L,
CHD4, CHD7, CHEK1, CHEK2, CHID1, CHML, CHN1, CHORDC1, CHRDL2, CHRNA5, CHST3, CHSY1, CHUK, CIAPIN1, CIP2A, CKAP2L, CKAP4, CKAP5, CLASP2, CLCN2, CLDN7, CLIC1, CLIP1, CLMP, CLN6,
CLOCK, CLPB, CLPTM1L, CLSPN, CNN2, CNOT1, CNOT9, CNTNAP1, CNTNAP2, COA4, COA7, COASY, COL12A1, COL15A1, COL1A1, COL27A1, COL3A1, COL4A1, COL4A2, COL5A1, COL5A2, COL5A3, COL6A1, COL6A2, COL8A1,
COLGALT1, CORO1A, CORO1C, COTL1, CPA4, CPAP, CPM, CPSF4, CPSF7, CRABP2, CREB3L1, CREBZF, CRELD2, CRYBG1, CRYBG2, CS, CSE1L, CSK, CSPG4, CSRP1, CSTF2, CSTF3, CTPS1, CTSC, CUTC,
CWF19L1, CXCL2, CXCL6, CXorf49B, DACT1, DAGLB, DARS2, DAXX, DAZAP1, DCBLD2, DCLRE1B, DCN, DCP2, DCTPP1, DCUN1D5, DDAH1, DDB1, DDB2, DDHD1, DDHD2, DDIAS, DDX18, DDX19A, DDX23, DDX24,
DDX27, DDX28, DDX39A, DDX39B, DDX55, DDX56, DDX60, DDX60L, DEGS1, DENND5A, DENND5B, DEPDC1, DESI2, DFFA, DGKD, DGKH, DHODH, DHRS11, DHTKD1, DHX15, DHX30, DHX33, DHX34, DHX37, DHX9,
DIAPH1, DIAPH3, DICER1, DIDO1, DIO2, DISP2, DKC1, DLAT, DLST, DNA2, DNAJA1, DNAJA3, DNAJB1, DNAJB11, DNAJB5, DNAJB6, DNAJC11, DNAJC5, DNAJC9, DNLZ, DNM2, DNMT1, DOLPP1, DONSON, DPAGT1,
DPH2, DPM2, DPP9, DROSHA, DSE, DSEL, DSG2, DSG3, DSPP, DTL, DTYMK, DUS1L, DUS2, DUS3L, DUSP7, DZIP1L, E2F3, E2F4, E2F7, EARS2, EBNA1BP2, ECT2, EDC4, EDIL3, EDN1,
EDRF1, EEF2K, EEF2KMT, EFEMP1, EFHD2, EFNB2, EFTUD2, EHD4, EI24, EIF1AD, EIF2AK2, EIF2B4, EIF2B5, EIF2S1, EIF3B, EIF3C, EIF4A1, EIF4A3, EIF4E2, EIF4G1, EIF4G2, EIF4H, EIF5AL1, EIF6, EIPR1,
ELAC2, ELAVL1, ELOA, ELOVL1, EMC1, EMC8, EMC9, EME1, EMG1, EMP3, ENAH, ENC1, ENG, ENO1, ENTR1, EPB41L2, EPHA2, EPHA5, ERAL1, ERCC2, ERCC6L, ERI1, ERLIN1, ERVK3-1, ESCO2,
ESPL1, ESYT1, ETS1, ETS2, EWSR1, EXO1, EXOC5, EXOSC10, EXOSC2, EXOSC4, EXOSC8, EXOSC9, EXT2, EXTL3, EZH2, EZR, F11R, F3, FABP5, FAF2, FAM120A, FAM168B, FAM20B, FAM216A, FAN1,
FANCA, FANCC, FANCD2, FANCE, FANCG, FANCI, FANCM, FARP2, FARSA, FARSB, FASTKD1, FASTKD2, FASTKD4, FASTKD5, FAT1, FBH1, FBN1, FBN2, FBXO45, FCF1, FEN1, FERMT1, FGD1, FGD6, FGF13,
FHDC1, FHOD1, FIGN, FIRRM, FJX1, FKBP10, FKBP14, FKBP4, FKBP9, FLAD1, FLNA, FLNB, FLVCR1, FMOD, FNBP4, FOSL1, FOXM1, FOXRED1, FOXRED2, FRAS1, FRMD6, FSTL1, FSTL3, FTSJ1, FTSJ3,
FUBP1, FZR1, G3BP1, G3BP2, G6PC3, GADD45A, GADD45B, GALNT2, GALNT6, GALP, GANAB, GAPDH, GART, GASK1B, GATAD2A, GBP1, GCN1, GDPD3, GEMIN4, GEMIN5, GFM1, GFOD1, GGA2, GGCX, GINS1,
GINS2, GINS4, GJD3, GLIPR1, GLIS3, GLP2R, GLS2, GMNN, GMPS, GNA12, GNAI2, GNB1, GNB4, GNPDA1, GNPNAT1, GOT2, GPAT4, GPATCH4, GPC6, GPR161, GPR180, GPR3, GPR63, GPS1, GPT2,
GREM1, GRPEL1, GRPEL2, GRWD1, GSPT1, GTF2E1, GTF2H3, GTF2H4, GTF3C1, GTF3C2, GTF3C4, GTF3C5, GTPBP1, GTPBP4, GTSE1, GXYLT1, H2AX, HACL2, HARS1, HAS2, HASPIN, HAUS6, HAUS7, HAUS8, HDGF,
HDHD5, HEATR1, HELLS, HES4, HES7, HGH1, HIP1, HJURP, HLTF, HM13, HMBS, HMCES, HMGB3, HMOX2, HNRNPA2B1, HNRNPA3, HNRNPAB, HNRNPD, HNRNPDL, HNRNPH1, HNRNPH3, HNRNPL, HNRNPM, HNRNPR, HNRNPU,
HPDL, HPSE, HS3ST3A1, HS6ST2, HSD17B10, HSP90AA1, HSP90AB1, HSPA1A, HSPA8, HSPA9, HSPB1, HSPD1, HSPE1, HSPH1, HTR7, HYAL2, HYOU1, IARS1, ICAM1, ICMT, IDH3B, IFRD1, IFRD2, IGSF8, IKBIP,
IL15RA, IL18BP, IL1B, IL1RAP, IL1RAPL2, IL20RB, IL27RA, IL32, IL4R, IL7R, ILF2, ILF3, IMP4, INAFM2, INCENP, ING5, INO80, INO80E, INTS7, IPO11, IPO4, IPO5, IPO9, IPPK, IREB2,
IRS1, ISG20L2, ITGA4, ITGA5, ITGA6, ITPRIP, JAG1, JMJD6, JOSD1, JPH1, JPH2, JPT1, JPT2, KARS1, KCTD12, KCTD5, KCTD9, KDELR2, KDM1A, KIAA0586, KIAA2013, KIF11, KIF18B, KIF1C, KIF20A,
KIF22, KIF23, KIF2C, KIF4A, KIFC1, KIRREL1, KITLG, KLF10, KLHDC3, KLHL11, KMT5A, KNL1, KNOP1, KNTC1, KPNA2, KPNA3, KPNA4, KPNA6, KPNB1, KRT14, KRT16, KRT17, KRT4, KRT5, KRT6A,
KRT6B, KRT8, KRT9, KSR1, L1CAM, L2HGDH, L3MBTL2, LAMA4, LAMB1, LAMC1, LAMC2, LAPTM4B, LARP4B, LARS1, LARS2, LAS1L, LBR, LDHA, LDHB, LETM1, LHFPL6, LMAN2L, LMF2, LMNB1, LMNB2,
LOC102724023, LOC112694756, LOXL2, LRIF1, LRIG1, LRP8, LRPPRC, LRR1, LRRC42, LRRC59, LRRN4, LSM12, LTB4R, LTO1, LTV1, LUM, LUZP1, LY6K, LYAR, MAEA, MAGT1, MAK16, MALT1, MAN1B1, MAN2A1,
MANEAL, MANF, MAP1B, MAP2K1, MAP3K14, MAP3K20, MAP3K21, MAP4, MAP4K4, MAP7D3, MAPK12, MAPK14, MAPKAPK5, MARCKS, MARCOL, MARS1, MARS2, MAST2, MASTL, MAT2A, MB21D2, MBD1, MBD4, MBNL1, MCAM,
MCFD2, MCM10, MCM3, MCM4, MCM5, MCM6, MCM7, MCM8, MCMBP, MCTS1, MDC1, MDH2, MDN1, MED14, MED22, MEFV, MELK, MELTF, MESD, METTL1, METTL13, METTL16, METTL2B, METTL3, MEX3A,
MFN1, MFN2, MICA, MICAL2, MICB, MICOS10, MIIP, MIURF, MKI67, MLEC, MLLT11, MMP12, MMP14, MMP9, MMS19, MMS22L, MOGAT2, MOGS, MOXD1, MPDU1, MPHOSPH9, MPP3, MRM2, MRM3, MRPL12,
MRPL18, MRPL35, MRPL37, MRPL38, MRPL4, MRPL49, MRPL58, MRPS16, MRPS18B, MRPS2, MRPS7, MRTO4, MSH6, MSL1, MSN, MST1R, MSTO1, MTA2, MTCL1, MTFP1, MTFR2, MTG2, MTHFD1, MTHFD1L, MTHFD2,
MTMR4, MTMR9, MTO1, MTOR, MTSS2, MYBBP1A, MYBL1, MYBL2, MYC, MYH10, MYH9, MYL9, MYO10, MYO19, MYO1B, MYO1E, NAA10, NAA15, NAA16, NAA25, NAA40, NAA50, NABP2, NAP1L4, NASP,
NAT10, NAT8, NAV1, NCAPD2, NCAPD3, NCAPG2, NCAPH, NCAPH2, NCBP1, NCEH1, NCLN, NDC1, NDUFA2, NDUFA9, NDUFAB1, NDUFAF5, NDUFB9, NDUFS1, NDUFS2, NEB, NECTIN1, NECTIN3, NEFL, NEGR1, NEIL3,
NELFCD, NEMP1, NETO2, NEU3, NFATC3, NFKBID, NFS1, NID2, NIN, NIP7, NIPAL1, NKTR, NME1, NMRAL1, NMT1, NOC2L, NOC3L, NOCT, NOL11, NOL6, NOLC1, NOMO1, NOMO2, NOMO3, NONO,
NOP14, NOP16, NOP2, NOP56, NOP9, NOTCH1, NOTCH2, NOTCH3, NPM3, NPRL3, NR2C2AP, NR4A3, NRARP, NRG1, NRM, NRP2, NSD2, NSD3, NSUN2, NTMT1, NUAK2, NUCKS1, NUDC, NUDCD1, NUDT15,
NUFIP2, NUP107, NUP153, NUP155, NUP160, NUP188, NUP205, NUP43, NUP50, NUP62, NUP85, NUP88, NUP93, NUP98, NUTF2, NVL, NXF1, NXN, NXT1, OAS3, ODF2, OGFOD1, OLFML2B, OLR1, OR10A3,
ORAI1, ORC5, OSBPL3, OSR2, OTUD3, OTUD4, OXCT1, OXSR1, P2RX5, P3H1, P3H4, P4HA1, P4HA2, P4HA3, P4HB, PA2G4, PABPC4, PABPN1, PACSIN2, PAICS, PAK1IP1, PALLD, PALM2AKAP2, PAPPA, PAPSS2,
PARP1, PATL1, PBK, PCCB, PCSK7, PCYT1A, PDCD11, PDCD1LG2, PDE10A, PDHA1, PDIA4, PDIA6, PDLIM2, PDLIM5, PDLIM7, PDPK1, PDXP, PDZD2, PEA15, PEG10, PELP1, PES1, PFAS, PFKP, PFN1,
PGAM4, PGAM5, PGK1, PGM2L1, PGP, PHB1, PHB2, PHF5A, PHKG2, PHLPP2, PID1, PIEZO1, PIGG, PIGO, PIGU, PIGW, PIP5K1A, PISD, PITRM1, PITX1, PKDCC, PKMYT1, PKN2, PKP1, PKP4,
PLA2G15, PLA2G2A, PLAGL2, PLAU, PLAUR, PLCB3, PLCXD1, PLIN4, PLK1, PLK2, PLK4, PLOD1, PLOD2, PLOD3, PLS3, PLXNA1, PLXNA2, PMM2, PMPCA, PNN, PNO1, PNPO, PNPT1, POC1A, POFUT1,
POFUT2, POGK, POGLUT3, POLA1, POLA2, POLD1, POLD2, POLD3, POLDIP2, POLE, POLE2, POLE3, POLG2, POLGARF, POLH, POLK, POLR1A, POLR1B, POLR1G, POLR2D, POLR3A, POLR3B, POLR3E, POLR3G, POLR3K,
POM121, POM121C, POMK, POP7, POTEF, PPAN-P2RY11, PPARGC1B, PPIF, PPIH, PPIL1, PPIP5K2, PPM1F, PPM1G, PPME1, PPP1R15B, PPP1R8, PPP2R1B, PPP3CA, PPP4R1, PPP4R3A, PPP6R3, PPRC1, PPY, PQBP1, PRC1,
PRELID1, PRIM1, PRKAB2, PRKAR2A, PRKDC, PRLR, PRMT1, PRMT5, PRMT7, PRPF3, PRPF4, PRPF8, PRPS1L1, PRR11, PRR14L, PRR3, PRRC2C, PRSS23, PSAT1, PSMA7, PSMB2, PSMB3, PSMB6, PSMB8, PSMB9,
PSMC1, PSMC3, PSMC4, PSMC5, PSMD1, PSMD11, PSMD2, PSMD3, PSME2, PSME3, PSME4, PSMG1, PSMG3, PSPH, PSRC1, PTBP1, PTBP3, PTCD2, PTCD3, PTDSS1, PTGER4, PTGES2, PTGFRN, PTHLH, PTMA,
PTPN1, PTPN11, PTPN14, PTPRF, PUF60, PUM3, PUS1, PUS7, PUS7L, PUSL1, PVR, PWP2, PYDC1, QRICH1, QSER1, QSOX1, QSOX2, QTRT2, R3HDM1, RAB42, RAB5IF, RAB7B, RAB8A, RABEPK, RACGAP1,
RAD18, RAD23B, RAD51, RAD54B, RAD54L, RAI1, RANBP1, RANBP2, RARS1, RBFA, RBL1, RBM12, RBM14-RBM4, RBM15, RBM17, RBM25, RBM28, RBM6, RBM8A, RBMS1, RC3H2, RCAN1, RCC1, RCC1L, RELT,
REXO2, RFC2, RFC4, RFC5, RFLNA, RFLNB, RFT1, RFWD3, RGMB, RHOB, RHOV, RIOX1, RLIM, RMDN3, RNASEH1, RNASEH2A, RNF121, RNF126, RNF167, RNF26, RNF4, RNPS1, ROBO1, ROBO3, ROBO4,
RPF2, RPIA, RPL7L1, RPN1, RPN2, RPP14, RPS6KA4, RRAD, RRM1, RRM2, RRP12, RRP1B, RRP36, RRP7A, RRP8, RRP9, RRS1, RSPO3, RTEL1, RTN4, RTTN, RUNX3, RUVBL1, RUVBL2, S100A3,
S1PR2, S1PR3, SACK1A, SACK1D, SACS, SAE1, SAFB, SAFB2, SAMD1, SAPCD2, SART3, SCARB1, SCG2, SCO1, SDC1, SDF2L1, SDHA, SEC13, SEC14L2, SEC14L3, SEC23A, SEC23IP, SEC61A1, SEC61A2, SELENOI,
SELENOW, SEMA7A, SENP3, SEPHS1, SERBP1, SERPINA2, SERPINB2, SERPINB6, SERPINB7, SERPINB9, SERPINE1, SERPINH1, SET, SETX, SF1, SF3A1, SF3A3, SF3B2, SF3B3, SFMBT1, SFPQ, SFSWAP, SFXN1, SGMS2, SH2D4A,
SH3D19, SHC1, SHCBP1, SHMT2, SIGMAR1, SIM1, SKA3, SLC12A4, SLC16A1, SLC16A3, SLC16A7, SLC17A9, SLC19A1, SLC1A5, SLC20A2, SLC22A5, SLC25A10, SLC25A15, SLC25A2, SLC25A21, SLC25A22, SLC25A25, SLC25A28, SLC25A32, SLC25A37,
SLC26A2, SLC26A6, SLC26A9, SLC27A4, SLC29A1, SLC2A1, SLC30A1, SLC31A1, SLC35B4, SLC35F6, SLC35G2, SLC37A4, SLC39A1, SLC39A10, SLC39A14, SLC39A7, SLC3A2, SLC41A1, SLC43A3, SLC44A2, SLC45A3, SLC4A7, SLC52A2, SLC5A3, SLC5A6,
SLC6A9, SLC71A2, SLC7A1, SLC7A5, SLC7A6, SLC8A1, SLCO4A1, SLIRP, SLIT2, SLX4, SMAGP, SMARCA4, SMARCB1, SMARCC1, SMC1A, SMCHD1, SMG1, SMG5, SMG7, SMPD4, SMYD5, SNAI1, SNAI2, SNRNP25, SNRNP70,
SNRPA, SNRPA1, SNRPB, SNRPD2, SNRPF, SOAT1, SOCS5, SON, SORD, SPAG5, SPARC, SPATS2L, SPC24, SPECC1L, SPINK6, SPOCD1, SPTAN1, SPTBN1, SRMS, SRP72, SRPK1, SRPRB, SRRM1, SRRM2, SRRT,
SRSF1, SRSF2, SRSF3, SRSF4, SRSF7, SRSF9, SSR3, SSRP1, ST3GAL2, ST6GALNAC5, STARD7, STAT1, STEAP1, STIL, STIM1, STIP1, STOML2, STT3A, STX16, SUGP2, SUMO2, SUPT16H, SURF4, SURF6, SUSD1,
SUV39H1, SUZ12, SYDE1, SYNCRIP, TAC4, TACC1, TACC3, TAF2, TAF5L, TAGLN, TAGLN2, TANC1, TANGO6, TANK, TARDBP, TARS1, TASOR2, TBC1D31, TBL2, TCERG1, TCF19, TCF7L1, TCF7L2, TCHP, TCOF1,
TCP1, TCP11L1, TDG, TDP1, TEAD1, TEAD4, TEDC1, TENM2, TENT4A, TENT5B, TET3, TEX10, TEX261, TFDP1, TFRC, TGFB1I1, TGFB3, TGFBI, TGFBR1, TGM1, TGM2, TGOLN2, THAP4, THBS1, THOC5,
THOP1, THRAP3, TICRR, TIMELESS, TIMM17A, TIMM21, TIMM22, TIMM23, TIMM44, TIMM50, TIPIN, TK1, TLCD1, TLCD3A, TLE4, TLL1, TLN1, TMED1, TMED5, TMED9, TMEM109, TMEM11, TMEM138, TMEM185B, TMEM200B,
TMEM201, TMEM209, TMEM214, TMEM39A, TMEM43, TMEM63A, TMPO, TMX2, TNFRSF10A, TNFRSF10B, TNNC1, TNPO1, TNPO3, TNS3, TOE1, TOMM34, TOMM40, TOMM40L, TOP3A, TOPBP1, TOR1B, TOR3A, TOX4, TPBG, TPCN2,
TPD52L2, TPI1, TPM3, TPM4, TPX2, TRA2A, TRA2B, TRAF5, TRAIP, TRAM2, TRAP1, TRAPPC4, TRIM14, TRIM16, TRIM28, TRIM37, TRIM7, TRIP10, TRIP12, TRIP13, TRMU, TROAP, TRPM2, TSC22D2, TSLIG3A,
TSR1, TTC13, TTC27, TTC4, TTF2, TTI1, TTL, TTLL12, TTPAL, TUBA1B, TUBA1C, TUBA4A, TUBB, TUBB2A, TUBB3, TUBB4B, TUBB6, TUBG1, TUBGCP3, TUBGCP4, TUFM, TUFT1, TWNK, TXNDC11, TXNDC17,
TXNDC5, TYMS, U2AF2, U2SURP, UBA6, UBAP2, UBE2C, UBE2D2, UBE2G2, UBE2M, UBE2N, UBE2S, UBE2T, UBE3C, UBE4A, UBIAD1, UBP1, UBQLN1, UBR5, UCHL5, UCK2, UGGT1, UHMK1, UHRF1, UHRF2,
UMPS, UNG, UPP1, UQCC4, UQCRC1, URB1, URB2, USB1, USP13, USP24, USP32, USP37, USP48, USP5, USP7, UTP14A, UTP15, UTP20, UTP4, UXT, VANGL1, VARS1, VCAN, VCL, VCP,
VEGFC, VIM, VKORC1, VKORC1L1, VOPP1, VPS37B, VPS72, WAPL, WARS1, WBP11, WDHD1, WDR1, WDR12, WDR27, WDR3, WDR33, WDR36, WDR4, WDR43, WDR46, WDR5, WDR55, WDR62, WDR74, WDR75,
WDR76, WDR77, WDR82, WNT5A, WRAP53, WWC1, WWC2, XPO1, XPO4, XPO5, XPO6, XPO7, XPOT, XRCC2, XRCC3, XRCC5, XRCC6, XXYLT1, YAP1, YARS1, YBX1, YBX3, YKT6, YME1L1, YOD1,
YRDC, YTHDF1, YWHAG, YWHAH, YY1AP1, ZBED4, ZDHHC5, ZEB2, ZFP36L1, ZFP36L2, ZFP91, ZMPSTE24, ZMYM1, ZNF100, ZNF106, ZNF286A, ZNF367, ZNF462, ZNF488, ZNF562, ZNF692, ZNF695, ZNF714, ZNF724, ZNF750,
ZNF93, ZNFX1, ZNRD2, ZPR1, ZRANB2, ZWILCH, ZWINT

Gene list: GSE205730,GSE205731 2 V 1 TAZEMETOSTAT HUMAN
Study: GSE205730, GSE205731
